Organism: Homo sapiens
Source: Harmonizome dataset Tahoe Therapeutics Tahoe 100M Perturbation Atlas
Set type: drug perturbation
Association: gene-drug perturbation associations by differential expression of gene following drug perturbation
Measurement: gene expression by RNA-seq

Increased expression (100):
- MYH9 (myosin heavy chain 9)
- EEF2 (eukaryotic translation elongation factor 2)
- UBC (ubiquitin C)
- HSP90AB1 (heat shock protein 90 alpha family class B member 1)
- APP (amyloid beta precursor protein)
- FLNA (filamin A)
- ASPH (aspartate beta-hydroxylase)
- AHNAK (AHNAK nucleoprotein)
- PCBP2 (poly(rC) binding protein 2)
- CTNNA1 (catenin alpha 1)
- SET (SET nuclear proto-oncogene)
- HNRNPA2B1 (heterogeneous nuclear ribonucleoprotein A2/B1)
- SFPQ (splicing factor proline and glutamine rich)
- DCBLD2 (discoidin, CUB and LCCL domain containing 2)
- SMAD3 (SMAD family member 3)
- VCL (vinculin)
- FLNB (filamin B)
- RPS27A (ribosomal protein S27a)
- FNDC3B (fibronectin type III domain containing 3B)
- ENO1 (enolase 1)
- DIAPH1 (diaphanous related formin 1)
- DNAJC5 (DnaJ heat shock protein family (Hsp40) member C5)
- TPM3 (tropomyosin 3)
- MYEOV (myeloma overexpressed)
- EEF1A1 (eukaryotic translation elongation factor 1 alpha 1)
- AGAP1 (ArfGAP with GTPase domain, ankyrin repeat and PH domain 1)
- ACTR3 (actin related protein 3)
- WWOX (WW domain containing oxidoreductase)
- ANKRD36 (ankyrin repeat domain 36)
- ACTN4 (actinin alpha 4)
- RTN4 (reticulon 4)
- APLP2 (amyloid beta precursor like protein 2)
- ATAD2 (ATPase family AAA domain containing 2)
- ITGB1 (integrin subunit beta 1)
- KDM6A (lysine demethylase 6A)
- IMMP2L (inner mitochondrial membrane peptidase subunit 2)
- USP9X (ubiquitin specific peptidase 9 X-linked)
- HSP90AA1 (heat shock protein 90 alpha family class A member 1)
- NPM1 (nucleophosmin 1)
- AFDN (afadin, adherens junction formation factor)
- OSBPL10 (oxysterol binding protein like 10)
- ITPR3 (inositol 1,4,5-trisphosphate receptor type 3)
- TNIP1 (TNFAIP3 interacting protein 1)
- HUWE1 (HECT, UBA and WWE domain containing E3 ubiquitin protein ligase 1)
- CSNK1A1 (casein kinase 1 alpha 1)
- TBL1XR1 (TBL1X/Y related 1)
- ANP32B (acidic nuclear phosphoprotein 32 family member B)
- PLEC (plectin)
- PRELID2 (PRELI domain containing 2)
- NCKAP1 (NCK associated protein 1)
- PTK2 (protein tyrosine kinase 2)
- GBE1 (1,4-alpha-glucan branching enzyme 1)
- POTEF (POTE ankyrin domain family member F)
- SEPTIN9 (septin 9)
- HSPA8 (heat shock protein family A (Hsp70) member 8)
- LPP (LIM domain containing preferred translocation partner in lipoma)
- RAD51B (RAD51 paralog B)
- FAT1 (FAT atypical cadherin 1)
- OGA (O-GlcNAcase)
- EEF1G (eukaryotic translation elongation factor 1 gamma)
- RPL3 (ribosomal protein L3)
- SMURF2 (SMAD specific E3 ubiquitin protein ligase 2)
- PSD3 (pleckstrin and Sec7 domain containing 3)
- GSK3B (glycogen synthase kinase 3 beta)
- SMYD3 (SET and MYND domain containing 3)
- FHIT (fragile histidine triad diadenosine triphosphatase)
- MACROD2 (mono-ADP ribosylhydrolase 2)
- ECPAS (Ecm29 proteasome adaptor and scaffold)
- WAC (WW domain containing adaptor with coiled-coil)
- ZFAND3 (zinc finger AN1-type containing 3)
- TRIO (trio Rho guanine nucleotide exchange factor)
- NRIP1 (nuclear receptor interacting protein 1)
- SRSF1 (serine and arginine rich splicing factor 1)
- ZNF148 (zinc finger protein 148)
- LRBA (LPS responsive beige-like anchor protein)
- DIAPH3 (diaphanous related formin 3)
- SMC1A (structural maintenance of chromosomes 1A)
- AXL (AXL receptor tyrosine kinase)
- SYNCRIP (synaptotagmin binding cytoplasmic RNA interacting protein)
- KPNA4 (karyopherin subunit alpha 4)
- HNRNPA1 (heterogeneous nuclear ribonucleoprotein A1)
- HNRNPU (heterogeneous nuclear ribonucleoprotein U)
- ADAM9 (ADAM metallopeptidase domain 9)
- HIVEP2 (HIVEP zinc finger 2)
- IGF2BP2 (insulin like growth factor 2 mRNA binding protein 2)
- UBR4 (ubiquitin protein ligase E3 component n-recognin 4)
- ZNF207 (zinc finger protein 207)
- MIDEAS (mitotic deacetylase associated SANT domain protein)
- EIF4A2 (eukaryotic translation initiation factor 4A2)
- RANBP2 (RAN binding protein 2)
- UBR5 (ubiquitin protein ligase E3 component n-recognin 5)
- VMP1 (vacuole membrane protein 1)
- EIF3A (eukaryotic translation initiation factor 3 subunit A)
- ANLN (anillin, actin binding protein)
- HNRNPH3 (heterogeneous nuclear ribonucleoprotein H3)
- MYL6 (myosin light chain 6)
- SCAF8 (SR-related CTD associated factor 8)
- ATXN7 (ataxin 7)
- DYNC1H1 (dynein cytoplasmic 1 heavy chain 1)
- PLS3 (plastin 3)

Decreased expression (100):
- GAPDH (glyceraldehyde-3-phosphate dehydrogenase)
- MT2A (metallothionein 2A)
- FTL (ferritin light chain)
- RPL35A (ribosomal protein L35a)
- TPT1 (tumor protein, translationally-controlled 1)
- HSPA5 (heat shock protein family A (Hsp70) member 5)
- ACTG1 (actin gamma 1)
- RPS6 (ribosomal protein S6)
- TMSB10 (thymosin beta 10)
- RPL34 (ribosomal protein L34)
- RPL12 (ribosomal protein L12)
- RPLP1 (ribosomal protein lateral stalk subunit P1)
- NDRG1 (N-myc downstream regulated 1)
- RPS19 (ribosomal protein S19)
- RPL31 (ribosomal protein L31)
- IGFBP3 (insulin like growth factor binding protein 3)
- RPL19 (ribosomal protein L19)
- ANXA2 (annexin A2)
- RPLP0 (ribosomal protein lateral stalk subunit P0)
- S100A10 (S100 calcium binding protein A10)
- RPL32 (ribosomal protein L32)
- EIF1 (eukaryotic translation initiation factor 1)
- CCND1 (cyclin D1)
- RPS14 (ribosomal protein S14)
- RPS8 (ribosomal protein S8)
- S100A9 (S100 calcium binding protein A9)
- RPL8 (ribosomal protein L8)
- RPL28 (ribosomal protein L28)
- TMSB4X (thymosin beta 4 X-linked)
- ERO1A (endoplasmic reticulum oxidoreductase 1 alpha)
- B2M (beta-2-microglobulin)
- RPL11 (ribosomal protein L11)
- RPL36 (ribosomal protein L36)
- PPDPF (pancreatic progenitor cell differentiation and proliferation factor)
- RPS16 (ribosomal protein S16)
- RSL1D1 (ribosomal L1 domain containing 1)
- VDAC1 (voltage dependent anion channel 1)
- RACK1 (receptor for activated C kinase 1)
- LMAN1 (lectin, mannose binding 1)
- RPL38 (ribosomal protein L38)
- RPS4X (ribosomal protein S4 X-linked)
- RPLP2 (ribosomal protein lateral stalk subunit P2)
- HMGA1 (high mobility group AT-hook 1)
- IARS1 (isoleucyl-tRNA synthetase 1)
- RPS5 (ribosomal protein S5)
- RPL35 (ribosomal protein L35)
- TPI1 (triosephosphate isomerase 1)
- ANXA1 (annexin A1)
- GNAS (GNAS complex locus)
- KRT19 (keratin 19)
- PTMA (prothymosin alpha)
- RPS27 (ribosomal protein S27)
- RPS24 (ribosomal protein S24)
- FAM162A (family with sequence similarity 162 member A)
- LMNA (lamin A/C)
- RPS20 (ribosomal protein S20)
- SPINT2 (serine peptidase inhibitor, Kunitz type 2)
- RPS11 (ribosomal protein S11)
- HMGB1 (high mobility group box 1)
- RPL26 (ribosomal protein L26)
- HSP90B1 (heat shock protein 90 beta family member 1)
- DLC1 (DLC1 Rho GTPase activating protein)
- RPS25 (ribosomal protein S25)
- NME2 (NME/NM23 nucleoside diphosphate kinase 2)
- KRT7 (keratin 7)
- GARS1 (glycyl-tRNA synthetase 1)
- PFN1 (profilin 1)
- RPS29 (ribosomal protein S29)
- S100A6 (S100 calcium binding protein A6)
- ZFP36L1 (ZFP36 like 1 zinc finger CCCH-type)
- RAB7A (RAB7A, member RAS oncogene family)
- MT1X (metallothionein 1X)
- TAF1D (TATA-box binding protein associated factor, RNA polymerase I subunit D)
- RPL7A (ribosomal protein L7a)
- RPL13A (ribosomal protein L13a)
- RPL7 (ribosomal protein L7)
- FBXL2 (F-box and leucine rich repeat protein 2)
- GSTP1 (glutathione S-transferase pi 1)
- TNFRSF10D (TNF receptor superfamily member 10d)
- RPL27A (ribosomal protein L27a)
- LCORL (ligand dependent nuclear receptor corepressor like)
- RPS23 (ribosomal protein S23)
- WDR45B (WD repeat domain 45B)
- RPS21 (ribosomal protein S21)
- RPL23 (ribosomal protein L23)
- RPS2 (ribosomal protein S2)
- LRRC23 (leucine rich repeat containing 23)
- EGR1 (early growth response 1)
- RPL18 (ribosomal protein L18)
- ANKHD1 (ankyrin repeat and KH domain containing 1)
- HELZ (helicase with zinc finger)
- RPL27 (ribosomal protein L27)
- IER3 (immediate early response 3)
- FOSB (FosB proto-oncogene, AP-1 transcription factor subunit)
- EMP1 (epithelial membrane protein 1)
- TNFRSF10B (TNF receptor superfamily member 10b)
- ARHGEF10 (Rho guanine nucleotide exchange factor 10)
- HILPDA (hypoxia inducible lipid droplet associated)
- ADGRE5 (adhesion G protein-coupled receptor E5)
- H1-0 (H1.0 linker histone)

Set: Bisoprolol (hemifumarate)_HEC-1-A
Bisoprolol (hemifumarate) perturbation in HEC-1-A cell line (Tahoe Therapeutics)
